Organism: Homo sapiens
Source: Harmonizome dataset NIBR DRUG-seq U2OS MoA Box Gene Expression Profiles
Set type: drug perturbation
Association: gene-drug perturbation associations by differential expression of gene following drug perturbation
Measurement: gene expression by RNA-seq

Increased expression (28):
- GAPDH (glyceraldehyde-3-phosphate dehydrogenase)
- FBXW5 (F-box and WD repeat domain containing 5)
- BUD31 (BUD31 spliceosome associated protein)
- APEH (acylaminoacyl-peptide hydrolase)
- APRT (adenine phosphoribosyltransferase)
- NDUFA3 (NADH:ubiquinone oxidoreductase subunit A3)
- RPS15 (ribosomal protein S15)
- PSMB6 (proteasome 20S subunit beta 6)
- MYL12B (myosin light chain 12B)
- ECHS1 (enoyl-CoA hydratase, short chain 1)
- NSUN5 (NOP2/Sun RNA methyltransferase 5)
- SUPT4H1 (SPT4 homolog, DSIF elongation factor subunit)
- RPL28 (ribosomal protein L28)
- RPLP2 (ribosomal protein lateral stalk subunit P2)
- POP5 (POP5 ribonuclease P/MRP subunit)
- COX6B1 (cytochrome c oxidase subunit 6B1)
- TIMP1 (TIMP metallopeptidase inhibitor 1)
- NDUFB10 (NADH:ubiquinone oxidoreductase subunit B10)
- ROMO1 (reactive oxygen species modulator 1)
- KRT81 (keratin 81)
- POLR2L (RNA polymerase II, I and III subunit L)
- FAU (FAU ubiquitin like and ribosomal protein S30 fusion)
- FUOM (fucose mutarotase)
- MYL2 (myosin light chain 2)
- PPDPF (pancreatic progenitor cell differentiation and proliferation factor)
- LMNA (lamin A/C)
- RPL37A (ribosomal protein L37a)
- SNRPB (small nuclear ribonucleoprotein polypeptides B and B1)

Decreased expression (17):
- ADAR (adenosine deaminase RNA specific)
- CIAO2A (cytosolic iron-sulfur assembly component 2A)
- MCM3 (minichromosome maintenance complex component 3)
- DCUN1D5 (defective in cullin neddylation 1 domain containing 5)
- VOPP1 (VOPP1 WW domain binding protein)
- STXBP6 (syntaxin binding protein 6)
- RBFA (ribosome binding factor A)
- SLC25A37 (solute carrier family 25 member 37)
- UBAP2 (ubiquitin associated protein 2)
- YBX1 (Y-box binding protein 1)
- HDHD5 (haloacid dehalogenase like hydrolase domain containing 5)
- HNRNPM (heterogeneous nuclear ribonucleoprotein M)
- DPY30 (dpy-30 histone methyltransferase complex regulatory subunit)
- CYB5A (cytochrome b5 type A)
- EIF3F (eukaryotic translation initiation factor 3 subunit F)
- ADO (2-aminoethanethiol dioxygenase)
- HBP1 (HMG-box transcription factor 1)

Gene set: AF-42-MP86_1uM
Dose=1uM, N-(4-{5-[(cyclopropylcarbonyl)amino]-1H-benzimidazol-2-yl}phenyl)cyclopropanecarboxamide (Novartis, 2994523)
Link: https://pubchem.ncbi.nlm.nih.gov/compound/2994523
